Gene set: Validation qpcr primer sequences used, PMC6523735 (Table1)
Species: Homo sapiens
Database: Enrichr library Table Mining of CRISPR Studies
Study: PMC6523735
Set type: hits from tables of published CRISPR screens

Genes (12):
- ATG5 (autophagy related 5)
- CASP1 (caspase 1)
- CD80 (CD80 molecule)
- CD86 (CD86 molecule)
- DHX58 (DExH-box helicase 58)
- GAPDH (glyceraldehyde-3-phosphate dehydrogenase)
- IL18 (interleukin 18)
- IL6 (interleukin 6)
- MX1 (MX dynamin like GTPase 1)
- OAS3 (2'-5'-oligoadenylate synthetase 3)
- PYCARD (PYD and CARD domain containing)
- TLR7 (toll like receptor 7)
